Organism: Homo sapiens
Source: Harmonizome dataset CMAP Signatures of Differentially Expressed Genes for Small Molecules
Set type: small molecule perturbation
Association: gene-small molecule associations by differential expression of gene following small molecule perturbation
Measurement: gene expression by microarray

Increased expression (99):
- ZDHHC14 (zDHHC palmitoyltransferase 14)
- KRT17 (keratin 17)
- TCHH (trichohyalin)
- PHKA2 (phosphorylase kinase regulatory subunit alpha 2)
- GRIK5 (glutamate ionotropic receptor kainate type subunit 5)
- INKA2 (inka box actin regulator 2)
- DOP1B (DOP1 leucine zipper like protein B)
- KIAA0930 (KIAA0930)
- MAP3K9 (mitogen-activated protein kinase kinase kinase 9)
- VEZT (vezatin, adherens junctions transmembrane protein)
- NAB2 (NGFI-A binding protein 2)
- ST3GAL2 (ST3 beta-galactoside alpha-2,3-sialyltransferase 2)
- IGHA1 (immunoglobulin heavy constant alpha 1)
- TOR4A (torsin family 4 member A)
- PRRG4 (proline rich and Gla domain 4)
- ALDH1L1 (aldehyde dehydrogenase 1 family member L1)
- WSB1 (WD repeat and SOCS box containing 1)
- PDLIM3 (PDZ and LIM domain 3)
- MIOS (meiosis regulator for oocyte development)
- IL1B (interleukin 1 beta)
- POFUT1 (protein O-fucosyltransferase 1)
- SLC4A4 (solute carrier family 4 member 4)
- MYL4 (myosin light chain 4)
- ATOSB (atos homolog B)
- LAX1 (lymphocyte transmembrane adaptor 1)
- ELOVL5 (ELOVL fatty acid elongase 5)
- PACS1 (phosphofurin acidic cluster sorting protein 1)
- ONECUT2 (one cut homeobox 2)
- TNFSF9 (TNF superfamily member 9)
- MED15 (mediator complex subunit 15)
- LIMK2 (LIM domain kinase 2)
- GRM1 (glutamate metabotropic receptor 1)
- SCN10A (sodium voltage-gated channel alpha subunit 10)
- PPIL2 (peptidylprolyl isomerase like 2)
- JHY (junctional cadherin complex regulator)
- NR3C1 (nuclear receptor subfamily 3 group C member 1)
- SEMA3D (semaphorin 3D)
- PRKAR1B (protein kinase cAMP-dependent type I regulatory subunit beta)
- TH (tyrosine hydroxylase)
- PTHLH (parathyroid hormone like hormone)
- IGHD (immunoglobulin heavy constant delta)
- CCDC68 (coiled-coil domain containing 68)
- SGCB (sarcoglycan beta)
- HMOX1 (heme oxygenase 1)
- RCN1 (reticulocalbin 1)
- HLA-DQB1 (major histocompatibility complex, class II, DQ beta 1)
- NCALD (neurocalcin delta)
- SOX12 (SRY-box transcription factor 12)
- CACNA1H (calcium voltage-gated channel subunit alpha1 H)
- PSMB2 (proteasome 20S subunit beta 2)
- SPRR1B (small proline rich protein 1B)
- GNAO1 (G protein subunit alpha o1)
- MAST3 (microtubule associated serine/threonine kinase 3)
- KMO (kynurenine 3-monooxygenase)
- EPN2 (epsin 2)
- ITGB5 (integrin subunit beta 5)
- DHX34 (DExH-box helicase 34)
- SLC24A3 (solute carrier family 24 member 3)
- GGA1 (golgi associated, gamma adaptin ear containing, ARF binding protein 1)
- SPACA9 (sperm acrosome associated 9)
- LHX6 (LIM homeobox 6)
- ZCCHC14 (zinc finger CCHC-type containing 14)
- CDC42EP3 (CDC42 effector protein 3)
- MICAL1 (microtubule associated monooxygenase, calponin and LIM domain containing 1)
- NGLY1 (N-glycanase 1)
- DAPP1 (dual adaptor of phosphotyrosine and 3-phosphoinositides 1)
- CLN8 (CLN8 transmembrane ER and ERGIC protein)
- IL15RA (interleukin 15 receptor subunit alpha)
- GK2 (glycerol kinase 2)
- COL6A1 (collagen type VI alpha 1 chain)
- RARA (retinoic acid receptor alpha)
- RNF2 (ring finger protein 2)
- DIO2 (iodothyronine deiodinase 2)
- IGFBP5 (insulin like growth factor binding protein 5)
- SLC30A3 (solute carrier family 30 member 3)
- SLC7A8 (solute carrier family 7 member 8)
- CDC25C (cell division cycle 25C)
- TIMM8A (translocase of inner mitochondrial membrane 8A)
- MTHFR (methylenetetrahydrofolate reductase)
- FAM186A (family with sequence similarity 186 member A)
- LRCH1 (leucine rich repeats and calponin homology domain containing 1)
- ZNF304 (zinc finger protein 304)
- RETN (resistin)
- WNK1 (WNK lysine deficient protein kinase 1)
- TRAF2 (TNF receptor associated factor 2)
- PPP2R2B (protein phosphatase 2 regulatory subunit Bbeta)
- LILRB2 (leukocyte immunoglobulin like receptor B2)
- CLCA2 (chloride channel accessory 2)
- MAP4 (microtubule associated protein 4)
- ATP10B (ATPase phospholipid transporting 10B (putative))
- OPRPN (opiorphin prepropeptide)
- AKT2 (AKT serine/threonine kinase 2)
- EPX (eosinophil peroxidase)
- BMP2K (BMP2 inducible kinase)
- HFE (homeostatic iron regulator)
- XRCC2 (X-ray repair cross complementing 2)
- SIX2 (SIX homeobox 2)
- FOXN3 (forkhead box N3)
- TRIM36 (tripartite motif containing 36)

Decreased expression (99):
- ABCF3 (ATP binding cassette subfamily F member 3)
- ANXA1 (annexin A1)
- ARL15 (ARF like GTPase 15)
- BAK1 (BCL2 antagonist/killer 1)
- BCAS1 (brain enriched myelin associated protein 1)
- BTF3P12 (basic transcription factor 3 pseudogene 12)
- C5 (complement C5)
- CABYR (calcium binding tyrosine phosphorylation regulated)
- CASZ1 (castor zinc finger 1)
- CCDC85C (coiled-coil domain containing 85C)
- CCNL2 (cyclin L2)
- CDK3 (cyclin dependent kinase 3)
- CLDND1 (claudin domain containing 1)
- COL9A2 (collagen type IX alpha 2 chain)
- CORO2A (coronin 2A)
- CRELD1 (CRELD disulfide isomerase 1)
- CTAGE9 (CTAGE family member 9)
- CTBS (chitobiase)
- CTNNBIP1 (catenin beta interacting protein 1)
- DSCAM (DS cell adhesion molecule)
- ENPEP (glutamyl aminopeptidase)
- ENTPD7 (ectonucleoside triphosphate diphosphohydrolase 7)
- ERCC3 (ERCC excision repair 3, TFIIH core complex helicase subunit)
- ERO1A (endoplasmic reticulum oxidoreductase 1 alpha)
- FCHO1 (FCH and mu domain containing endocytic adaptor 1)
- FKBP5 (FKBP prolyl isomerase 5)
- FOCAD (focadhesin)
- GABPA (GA binding protein transcription factor subunit alpha)
- GARRE1 (granule associated Rac and RHOG effector 1)
- GBP2 (guanylate binding protein 2)
- GLCE (glucuronic acid epimerase)
- GPKOW (G-patch domain and KOW motifs)
- GPR143 (G protein-coupled receptor 143)
- GPR87 (G protein-coupled receptor 87)
- GTF2I (general transcription factor IIi)
- H1-0 (H1.0 linker histone)
- HLA-J (major histocompatibility complex, class I, J (pseudogene))
- IDI2-AS1 (IDI2 antisense RNA 1)
- IPO8 (importin 8)
- KLC2 (kinesin light chain 2)
- KRT86 (keratin 86)
- LIG4 (DNA ligase 4)
- LIN7A (lin-7 cell polarity scaffold A)
- LOC257152
- MAN2C1 (mannosidase alpha class 2C member 1)
- MB (myoglobin)
- MBTPS2 (membrane bound transcription factor peptidase, site 2)
- MTMR11 (myotubularin related protein 11)
- MVD (mevalonate diphosphate decarboxylase)
- NPIPB3 (nuclear pore complex interacting protein family member B3)
- P2RY6 (pyrimidinergic receptor P2Y6)
- PALS1 (protein associated with LIN7 1, MAGUK p55 family member)
- PARG (poly(ADP-ribose) glycohydrolase)
- PCSK7 (proprotein convertase subtilisin/kexin type 7)
- PIGZ (phosphatidylinositol glycan anchor biosynthesis class Z (Gwada blood group))
- PLD3 (phospholipase D family member 3)
- POLE (DNA polymerase epsilon, catalytic subunit)
- PPT2 (palmitoyl-protein thioesterase 2)
- PRICKLE3 (prickle planar cell polarity protein 3)
- PROS1 (protein S)
- RANBP17 (RAN binding protein 17)
- RFTN1 (raftlin, lipid raft linker 1)
- RHPN1-AS1 (RHPN1 antisense RNA 1)
- RIBC2 (RIB43A domain with coiled-coils 2)
- RNF121 (ring finger protein 121)
- RPS6KA4 (ribosomal protein S6 kinase A4)
- RPS6KC1 (ribosomal protein S6 kinase C1)
- SCYL2 (SCY1 like pseudokinase 2)
- SERPINF1 (serpin family F member 1)
- SGTA (small glutamine rich tetratricopeptide repeat co-chaperone alpha)
- SH2D4A (SH2 domain containing 4A)
- SKA1 (spindle and kinetochore associated complex subunit 1)
- SLC25A23 (solute carrier family 25 member 23)
- SLC26A2 (solute carrier family 26 member 2)
- SLC2A6 (solute carrier family 2 member 6)
- SLC46A3 (solute carrier family 46 member 3)
- SPATA7 (spermatogenesis associated 7)
- SPIDR (scaffold protein involved in DNA repair)
- ST3GAL1 (ST3 beta-galactoside alpha-2,3-sialyltransferase 1)
- SYCP2 (synaptonemal complex protein 2)
- TBL1XR1 (TBL1X/Y related 1)
- TGFBRAP1 (transforming growth factor beta receptor associated protein 1)
- TMEM254 (transmembrane protein 254)
- TMOD3 (tropomodulin 3)
- TOP6BL (TOP6B like initiator of meiotic double strand breaks)
- TOPORS (TOP1 binding arginine/serine rich protein, E3 ubiquitin ligase)
- TRAF6 (TNF receptor associated factor 6)
- TRAPPC14 (trafficking protein particle complex subunit 14)
- TRPC1 (transient receptor potential cation channel subfamily C member 1)
- TWF2 (twinfilin actin binding protein 2)
- USP18 (ubiquitin specific peptidase 18)
- VPS39 (VPS39 subunit of HOPS complex)
- WARS2 (tryptophanyl tRNA synthetase 2, mitochondrial)
- WDR4 (WDR4 tRNA N7-guanosine methyltransferase non-catalytic subunit)
- WDR91 (WD repeat domain 91)
- ZCWPW1 (zinc finger CW-type and PWWP domain containing 1)
- ZNF205 (zinc finger protein 205)
- ZNF248 (zinc finger protein 248)
- ZNF254 (zinc finger protein 254)

Set: hexylcaine-3447
